Gene set: PRICKLE4
Species: Homo sapiens
Database: Harmonizome dataset CM4AI KOLF21J CRISPRi Gene Perturbation Atlas
Description: prickle homolog 4 (Drosophila). C6ORF49 is a member of the LIM domain protein family (Teufel et al., 2005 [PubMed 15702247]).[supplied by OMIM, Mar 2008] (NCBI Entrez Gene Database, 29964)
Set type: gene perturbation
Association: gene-gene perturbation associations by differential expression of gene A following perturbation of gene B
Measurement: gene expression by RNA-seq

Increased expression (294):
SLC5A12, SPX, GPNMB, SERF1B, ZIM2, TIGD3, CCR3, MRPL1, SLC15A5, SLCO2B1, OPRL1, MICU1, HOGA1, SPNS2, TSPEAR, CYP4Z1, OR1F1, TRMT2B, HSPB6, NCCRP1, MIP, PIWIL4, CFAP53, CCDC187, HSPB2,
BRD3OS, TSGA13, SPAM1, HEATR9, BSND, OR2A42, MAGEA3, RAB9B, ACTL8, ZNF436, ERVMER34-1, SYCP2, ANGPT4, ACR, CCDC116, SLCO3A1, NOTO, FGF22, EQTN, SCG2, SLC26A9, TRIO, GLYAT, MYOM3, ALPK2,
UNC93A, TRIM73, F2, CCDC38, SYCE3, SHD, GNRHR, MUC22, SLC37A2, IL2RA, PRDM13, GPR21, SFXN3, HORMAD2, TPD52, PDZD7, CCDC68, DUSP15, MCM7, SHC2, KCNJ2, BMP8A, FAM90A1, TBR1, HSD3B2,
ASB12, CPLX1, PCDHA7, OR1R1, FDXACB1, ACTA2, HEY1, DUSP9, AKNA, FIMP1, FOXN4, TAF9B, PROC, ACTL6B, IMPG2, HSPA12A, PRDM6, MROH5, TBCE, ST6GALNAC1, FAM240A, AGA-DT, LOC124902436, TMEM238L, LY6L,
TMEM225B, TERB1, DIPK1C, JAML, PIERCE2, NSG2, GRAMD2A, MARF1, GNGT1, LRRN4CL, NPIPB8, CD48, TNFRSF19, TNFRSF14, NXPE2, TRIM66, SNX27, MAGEB2, CLDN2, MBD4, CFAP99, C5orf52, DMP1, PTPRB, GGT6,
IL31RA, C3orf80, LRRC71, ABHD15, CLDN22, PIWIL3, RASAL3, CNOT1, C1QTNF7, SEMA3F, SLC45A2, TFEB, GOLGA7B, CATSPER1, CALCA, FCGR2A, PRB3, ETV7, RORC, QNG1, CPSF4L, PF4, DGCR2, CDHR4, PTGES2,
FAM163A, KLF1, PRKDC, PRM1, HMGCS2, HOXD1, CDH10, DPRX, THTPA, GNG8, HTR2A, GP1BB, PCDHGB2, TOB2, ALPK1, LCN6, SLC14A1, EXTL1, CEBPE, CEBPA, DQX1, S100A14, KCTD21, EMP1, AKR7A3,
CSF1R, EFCAB12, NAT2, OR8J1, PCDHAC1, ADAM12, CNR2, CXorf58, CCDC78, TTC29, C22orf31, CRTAM, CTSO, SDS, P2RY13, RUMY3, MAPK9, IL18, TEX19, ANKS4B, TRHR, SIAH3, LRRK2, ZFP92, ZNF843,
SIRPG, AMH, ITGAM, ACSM4, HIGD1C, CLCF1, ANGEL1, AGPAT5, DMRTC2, KIAA1755, KCNH3, IL18R1, SLC22A7, REEP3, DRICH1, ANXA9, PGM5, FXYD2, EBI3, TMEM52B, DCST2, TPRX1, SGCA, GALNT9, TRMT10B,
KCNK13, SNTN, SLC22A9, HHIPL2, CD86, MST1, DAND5, C2orf78, POU3F2, CARD6, STMND1, LPAR5, SHOX, IGHMBP2, NAT16, PRR22, LRRC74A, HIC1, MYL2, NCAM1, CHRNB2, ZCWPW1, ERC2, PRMT5, CADM2,
B4GALT5, GRID2, PHLPP1, BEND5, XPO1, SNX5, DDX25, ACP5, TTC23, TXNDC11, C19orf33, EXOC6B, CRB3, COPS7A, PTAR1, GIT1, CFLAR, LAMB2, KIF13A, OSBP2, MCM9, KIF21B, KCNV2, AHCTF1, KIF18A,
PABPC4, PHTF1, POLN, PREX1, KRIT1, SGCD, ZNF268, PCSK1N, ARL6IP1, SPIN2A, COX10, NOP14, LRRC4C, GABRG2, ZNF674, TRNT1, ZNF513, SRBD1, TAF8

Decreased expression (162):
COX6C, NCR1, LRP5, OLFML2B, NDST2, VENTX, LXN, CDKN1A, GMNN, GPRASP2, HPS6, ARRDC2, TNS4, COX11, RGL4, MOAP1, CEP19, CCT2, MORN3, NLRP2, CPSF6, VSTM2A, ECHS1, PSRC1, FGF8,
MRM3, CAMK1G, DGKZ, ATAD3C, ARHGEF25, SULT6B1, SPOCD1, MEI1, MEF2A, SPATA2L, RAG2, BGN, PSPN, ATP5IF1, MISP3, MTRES1, MYL11, EOLA1, MATCAP2, ACP7, HSDL2, MPPED1, BOLA2B, STAR, DHDH,
GNL2, RPS15A, RPL41, SEC61G, PCDHB16, IRF7, LENG9, CASP10, CHD9NB, MYOZ1, ANKRD65, PDPN, ZNF276, PRSS50, AJAP1, COL11A2, EGR2, BCAN, TMBIM1, ABCG8, ABCG1, PLAT, UBL5, ZNF621, TBC1D10A,
IFI16, TOMM5, PFN1, PAH, LY6G5C, RBM20, HNRNPUL1, IPO9, ASIP, COX8A, ACRV1, SAMD12, ENY2, RPS7, TNNI3, ATP5ME, CACNB3, RPS13, DYNC1LI2, ZNF486, SGPL1, RRM1, RAD51D, TMEM178A, PCLAF,
NUTM1, ZNF524, SPATA18, CCDC110, FOXL2, PCSK2, ALOX12, SOD3, TUSC1, PTCHD4, DCDC1, TASP1, SEM1, STEAP1B, TMEM230, LATS2, PSMA7, MRPL4, TPT1, MYCN, SFRP2, SRP14, TOMM22, ACBD3, KLHL13,
SHMT1, ST6GALNAC4, DCTN3, HLA-A, PCGF5, SLC25A5, RNF168, PRRG3, RPS24, C8orf82, PLCG2, RPL39, DCAF13, TULP1, SLC25A30, SKIDA1, ING4, S1PR2, PSMB8, RPL23, ITM2C, IGFBP6, MPDU1, ZNF281, DUT,
BIN1, BACE1, TRMT112, DNAH3, BUB1B, AARD, RUNX1T1, RBM8A, HPS1, EIF5, ZMYM1, UTP15
